Organism: Homo sapiens
Source: Enrichr library HDSigDB Human 2021
Set type: gene signatures collected for Huntington's disease research
Resource: https://www.hdinhd.org/

Genes (137):
- ACOD1 (aconitate decarboxylase 1)
- AICDA (activation induced cytidine deaminase)
- APOE (apolipoprotein E)
- ARHGAP44 (Rho GTPase activating protein 44)
- ARHGEF2 (Rho/Rac guanine nucleotide exchange factor 2)
- ARRDC4 (arrestin domain containing 4)
- BATF2 (basic leucine zipper ATF-like transcription factor 2)
- BCL6 (BCL6 transcription repressor)
- BTG1 (BTG anti-proliferation factor 1)
- C1QB (complement C1q B chain)
- C3 (complement C3)
- CASP4 (caspase 4)
- CASP5 (caspase 5)
- CCL18 (C-C motif chemokine ligand 18)
- CCL2 (C-C motif chemokine ligand 2)
- CCL3 (C-C motif chemokine ligand 3)
- CCL3L1 (C-C motif chemokine ligand 3 like 1)
- CCL3L3 (C-C motif chemokine ligand 3 like 3)
- CCL4 (C-C motif chemokine ligand 4)
- CCL4L1 (C-C motif chemokine ligand 4 like 1)
- CCL4L2 (C-C motif chemokine ligand 4 like 2)
- CCL5 (C-C motif chemokine ligand 5)
- CCND1 (cyclin D1)
- CD274 (CD274 molecule)
- CD40 (CD40 molecule)
- CD52 (CD52 molecule)
- CD74 (CD74 molecule)
- CISH (cytokine inducible SH2 containing protein)
- CLK1 (CDC like kinase 1)
- CPE (carboxypeptidase E)
- CSF1 (colony stimulating factor 1)
- CSF1R (colony stimulating factor 1 receptor)
- CXCL10 (C-X-C motif chemokine ligand 10)
- CXCL9 (C-X-C motif chemokine ligand 9)
- CYP51A1 (cytochrome P450 family 51 subfamily A member 1)
- DNAJC6 (DnaJ heat shock protein family (Hsp40) member C6)
- DUSP1 (dual specificity phosphatase 1)
- EPS8 (EGFR pathway substrate 8, signaling adaptor)
- FCGR3A (Fc gamma receptor IIIa)
- FCGR3B (Fc gamma receptor IIIb)
- FDPS (farnesyl diphosphate synthase)
- FOS (Fos proto-oncogene, AP-1 transcription factor subunit)
- FURIN (furin, paired basic amino acid cleaving enzyme)
- GAS7 (growth arrest specific 7)
- GBP1 (guanylate binding protein 1)
- GBP2 (guanylate binding protein 2)
- GBP3 (guanylate binding protein 3)
- GBP4 (guanylate binding protein 4)
- GBP5 (guanylate binding protein 5)
- GBP7 (guanylate binding protein 7)
- GLIPR2 (GLI pathogenesis related 2)
- GLRX (glutaredoxin)
- HCAR2 (hydroxycarboxylic acid receptor 2)
- HCAR3 (hydroxycarboxylic acid receptor 3)
- HK3 (hexokinase 3)
- HNRNPDL (heterogeneous nuclear ribonucleoprotein D like)
- HP (haptoglobin)
- HPR (haptoglobin-related protein)
- ICAM1 (intercellular adhesion molecule 1)
- ID1 (inhibitor of DNA binding 1)
- IER3 (immediate early response 3)
- IFIT2 (interferon induced protein with tetratricopeptide repeats 2)
- IFIT3 (interferon induced protein with tetratricopeptide repeats 3)
- IFITM1 (interferon induced transmembrane protein 1)
- IFITM2 (interferon induced transmembrane protein 2)
- IFITM3 (interferon induced transmembrane protein 3)
- IGF1 (insulin like growth factor 1)
- IRF1 (interferon regulatory factor 1)
- IRF8 (interferon regulatory factor 8)
- IRGM (immunity related GTPase M)
- ISG15 (ISG15 ubiquitin like modifier)
- KCNK6 (potassium two pore domain channel subfamily K member 6)
- LAT2 (linker for activation of T cells family member 2)
- LGALS3BP (galectin 3 binding protein)
- LIPA (lipase A, lysosomal acid type)
- LMNA (lamin A/C)
- MLKL (mixed lineage kinase domain like pseudokinase)
- MPEG1 (macrophage expressed 1)
- MT-ND4L (mitochondrially encoded NADH 4L dehydrogenase)
- MT-ND5 (mitochondrially encoded NADH dehydrogenase 5)
- MYADML2 (myeloid associated differentiation marker like 2)
- NABP1 (nucleic acid binding protein 1)
- NEAT1 (nuclear paraspeckle assembly transcript 1)
- NUPR1 (nuclear protein 1, transcriptional regulator)
- OAS1 (2'-5'-oligoadenylate synthetase 1)
- OASL (2'-5'-oligoadenylate synthetase like)
- OASL2P (2'-5' oligoadenylate synthetase like 2, pseudogene)
- PARP14 (poly(ADP-ribose) polymerase family member 14)
- PHF11 (PHD finger protein 11)
- PHYKPL (5-phosphohydroxy-L-lysine phospho-lyase)
- PML (PML nuclear body scaffold)
- PRKAR2B (protein kinase cAMP-dependent type II regulatory subunit beta)
- PSMB10 (proteasome 20S subunit beta 10)
- PSMB9 (proteasome 20S subunit beta 9)
- PSME1 (proteasome activator subunit 1)
- RNF19B (ring finger protein 19B)
- RNF213 (ring finger protein 213)
- S100A11 (S100 calcium binding protein A11)
- SAA1 (serum amyloid A1)
- SAA2 (serum amyloid A2)
- SAA3P (serum amyloid A3, pseudogene)
- SAMD9L (sterile alpha motif domain containing 9 like)
- SAMHD1 (SAM and HD domain containing deoxynucleoside triphosphate triphosphohydrolase 1)
- SERPINA3 (serpin family A member 3)
- SLAMF8 (SLAM family member 8)
- SLC11A1 (solute carrier family 11 member 1)
- SLC38A2 (solute carrier family 38 member 2)
- SOCS2 (suppressor of cytokine signaling 2)
- SOCS3 (suppressor of cytokine signaling 3)
- SPATA13 (spermatogenesis associated 13)
- SRPK3 (SRSF protein kinase 3)
- STX11 (syntaxin 11)
- TAP1 (transporter 1, ATP binding cassette subfamily B member)
- TF (transferrin)
- TFRC (transferrin receptor)
- TMEM273 (transmembrane protein 273)
- TMEM51 (transmembrane protein 51)
- TMEM53 (transmembrane protein 53)
- TNFSF12 (TNF superfamily member 12)
- TNFSF12-TNFSF13 (TNFSF12-TNFSF13 readthrough)
- TNFSF13B (TNF superfamily member 13b)
- TPCN1 (two pore segment channel 1)
- TRAFD1 (TRAF-type zinc finger domain containing 1)
- TREX1 (three prime repair exonuclease 1)
- TRIOBP (TRIO and F-actin binding protein)
- TSPO (translocator protein)
- UGT1A10 (UDP glucuronosyltransferase family 1 member A10)
- UGT1A7 (UDP glucuronosyltransferase family 1 member A7)
- UGT1A8 (UDP glucuronosyltransferase family 1 member A8)
- UGT1A9 (UDP glucuronosyltransferase family 1 member A9)
- UPP1 (uridine phosphorylase 1)
- USP18 (ubiquitin specific peptidase 18)
- USP41P (ubiquitin specific peptidase 41, pseudogene)
- VIM (vimentin)
- XPR1 (xenotropic and polytropic retrovirus receptor 1)
- YIPF7 (Yip1 domain family member 7)
- ZYX (zyxin)

Gene set: Genes Changed In ESdM Microglia Vs Primary Microglia PMID23832717
Study: PMID:23832717
